LJP006 HCC515 24H-PD-0325901-0.04
Homo sapiens, Enrichr library LINCS L1000 Chem Pert

Set type: genes differentially expressed after treatment with a drug or compound
Resource: https://clue.io/

Up-regulated or higher (54):
- SPDEF (SAM pointed domain containing ETS transcription factor)
- TTC39A (tetratricopeptide repeat domain 39A)
- NAT1 (N-acetyltransferase 1)
- TSPAN4 (tetraspanin 4)
- ZNF91 (zinc finger protein 91)
- CDH1 (cadherin 1)
- FLRT3 (fibronectin leucine rich transmembrane protein 3)
- S100A14 (S100 calcium binding protein A14)
- ELF1 (E74 like ETS transcription factor 1)
- H2AC6 (H2A clustered histone 6)
- IDI1 (isopentenyl-diphosphate delta isomerase 1)
- NNMT (nicotinamide N-methyltransferase)
- MUC1 (mucin 1, cell surface associated)
- PIK3R3 (phosphoinositide-3-kinase regulatory subunit 3)
- RARRES1 (retinoic acid receptor responder 1)
- PXDN (peroxidasin)
- LAMP1 (lysosome associated membrane protein 1)
- FGG (fibrinogen gamma chain)
- ACKR3 (atypical chemokine receptor 3)
- NEFL (neurofilament light chain)
- KRT7 (keratin 7)
- ATP6V0D1 (ATPase H+ transporting V0 subunit d1)
- STAT3 (signal transducer and activator of transcription 3)
- SQLE (squalene epoxidase)
- MYL9 (myosin light chain 9)
- FGA (fibrinogen alpha chain)
- HMOX1 (heme oxygenase 1)
- JUP (junction plakoglobin)
- LITAF (lipopolysaccharide induced TNF factor)
- KDM5D (lysine demethylase 5D)
- HMGCS1 (3-hydroxy-3-methylglutaryl-CoA synthase 1)
- SPINT2 (serine peptidase inhibitor, Kunitz type 2)
- SPINK1 (serine peptidase inhibitor Kazal type 1)
- GPX2 (glutathione peroxidase 2)
- FGFR4 (fibroblast growth factor receptor 4)
- GALC (galactosylceramidase)
- AGT (angiotensinogen)
- QPRT (quinolinate phosphoribosyltransferase)
- MTSS1 (MTSS I-BAR domain containing 1)
- STOM (stomatin)
- TOX3 (TOX high mobility group box family member 3)
- IGHD (immunoglobulin heavy constant delta)
- CAPN1 (calpain 1)
- DDX3Y (DEAD-box helicase 3 Y-linked)
- CXCL5 (C-X-C motif chemokine ligand 5)
- TRPM4 (transient receptor potential cation channel subfamily M member 4)
- FGB (fibrinogen beta chain)
- RPS4Y1 (ribosomal protein S4 Y-linked 1)
- PHYH (phytanoyl-CoA 2-hydroxylase)
- IGKC (immunoglobulin kappa constant)
- TACSTD2 (tumor associated calcium signal transducer 2)
- NR2F2 (nuclear receptor subfamily 2 group F member 2)
- SCNN1A (sodium channel epithelial 1 subunit alpha)
- DEFB1 (defensin beta 1)

Down-regulated or lower (46):
ADORA2B ADRB2 AIM2 ALDH1A2 ANXA1 ARL4C ATF3 CALML3 CAPRIN2 CHI3L1 CHST12 CSTA CTNNAL1 DKK1 DUSP6 EGR1 EGR2 EGR3 EREG ETV1 FGFR3 FOSL1 GEM GPER1 GREM1
HBEGF HOPX IER3 LYPD1 MET NACC2 NIBAN1 OPHN1 P3H2 PHLDA1 RGS5 SATB2 SCD5 SCYL3 SERPINE2 SLCO4A1 SYNJ2 TIAM1 TMEM158 TSPAN5 ZEB1
